Organism: Homo sapiens
Source: Enrichr library LINCS L1000 Chem Pert
Set type: genes differentially expressed after treatment with a drug or compound
Resource: https://clue.io/

Up-regulated or higher (178):
EI24 FOXC2 EDEM3 ELAVL1 NOX4 DHRS7 ACTL7B H2BC21 POLR1C ABCA6 VGLL4 NR0B1 AMDHD2 HNRNPL HLA-C C11orf71 CDC40 SMYD3 DSTN ANGPTL2 C1orf116 CALCOCO1 LHCGR FZD8 CCDC59
CYTH1 ADCYAP1 ADAMTS7 EXOSC7 PRCP TSC22D3 HFE ELF5 PROS1 ODR4 DYSF ATAD3A AKR1C3 AOC2 ARID5B PNP CALU NALF1 FGFBP1 CMC2 CHD8 BTN2A2 FGF5 HTR3B FAM149B1
ST8SIA3 PTPN1 ANKRD10 VAPB LAMB1 SYK CDADC1 PUDP SLC35A1 ELAC2 ARHGAP35 LILRB3 CERS4 DDX28 KHSRP CA6 P4HA2 FGF6 BTD ABCA5 RAD50 MPC2 LAP3 CENPF ATPAF2
H2BC4 HTATSF1 HLF GARRE1 CYP4B1 CNTNAP2 SZRD1 CEP104 ECH1 TAF1A KCND3 PWP1 XBP1 EPB41L2 CD44 MLN BAP1 PPP2R5D ANXA4 ARG2 PRKCI HERC6 CBX3 AOC4P EGF
GOLGB1 ART1 ATP6V0B ACTL8 TLCD3A KCNK1 CSTF2T DPEP1 DCUN1D4 HOMER2 INKA2 DYRK2 CRAT PPP6C RASL12 CCL25 AQP1 NIPSNAP1 CHI3L1 DDX41 DGCR8 MVB12B LDB3 FMO2 HNF4G
CPSF6 CRABP1 KAT8 GMEB2 CTBP1 KRT84 CD47 EN1 CDC20 APOBR CPS1 CHRNB1 FGF17 CT62 CCND2 CD99 OPLAH CCDC22 ATXN10 DPM2 CPS1-IT1 REG1CP SMC1A APOO RAP1GAP
ARPC4 AGO2 FRY IGHM FUT6 GABRA4 SH3BP5 GUCA1B UTP14A CA14 RAD51C ANXA11 CYLD KLHL21 G3BP1 NABP1 ZNF821 EPHA3 CFH NUP93 IQGAP1 KRT5 ANKRD17 ITGB1 JPT2
CHAF1A CDH15 ABCD3

Down-regulated or lower (155):
ACAA1, ACAA2, ACTL7A, ACTR5, ADAM3A, ADD3, AFF1, AHCYL2, AKAP13, ALDH9A1, ALDOA, AMELY, APMAP, APOC4, APOL3, APOL5, ARFGEF1, ARHGAP25, ARHGAP28, ARID5A, ARL1, ASB4, ASF1A, ASGR2, ASMT,
ATP2A3, ATP9A, BAZ2A, BBLN, BCKDHB, BCL6, BRCA2, BRD3OS, BTF3P11, C2orf68, CA12, CACFD1, CACNA1I, CACNA2D1, CACNG2, CALR, CAMK2B, CAPN3, CAPNS1, CASKIN2, CASQ2, CCHCR1, CCZ1, CD3G, CD81,
CD86, CDK9, CEACAM3, CENPC, CEP135, CIZ1, CLCA2, CLEC1B, CLN3, CLTA, CLTCL1, CNOT4, COPB2, COPZ1, CPOX, CPSF7, CR2, CRISP3, CRK, CRYBB1, CTNNA1, CUL3, CYP2W1, DBP, DICER1,
DKC1, DMAC2, DNAH3, DNAJB1, DRP2, DSP, EBP, EFCAB14, EHD2, ELK4, EML3, EPAS1, ERAL1, FAM135A, FASTKD1, FBXO11, FBXO9, FKBP1A, FLAD1, FN1, FRMPD1, FRMPD4, FRZB, FZD9, GNPAT,
GPR161, GPR85, GPX1, GRID2, GRIK1, H2BC8, HEBP1, HFE, HLF, HLTF, HMGN5, HMMR, HTR5A, IARS2, IGHM, IL6ST, INF2, ING1, KANSL1L, KIFBP, LAMB4, LBR, LINC01565, MACF1, MARS1,
MNAT1, MYO1F, NAV2, NEU2, NOTCH1, NPY, NRAS, OLFML2B, POLD4, POP4, PTK2, RAB27A, RETREG1, RETREG2, RRP8, SBSPON, SMNDC1, ST7, STAT5B, SUGCT, TENT4A, TGFBR2, TOR1A, TRAPPC6A, TRIM2,
UBE3B, USP14, VCAN, ZDHHC6, ZNF148

Set: CPC010 MCF7 24H-homoharringtonine-10.0
